Organism: Homo sapiens
Source: Harmonizome dataset LINCS L1000 CMAP CRISPR Knockout Consensus Signatures
Set type: gene perturbation
Association: gene-gene associations by differential expression of gene A following perturbation of gene B
Measurement: gene expression by L1000 assay

Increased expression (250):
GAPDH, HOPX, HOXC6, CXCL8, GNAS, CXCL14, MBOAT7, MAP7, EIF2S3, SGK1, GPA33, CEACAM5, MAB21L2, MSX1, HS2ST1, CXADR, SPINK5, IKBKE, SPINK2, TFF3, LIMS1, POLDIP2, FCGBP, PRKD3, TXNDC9,
GOLGA8A, BEX3, BPIFA1, EDN3, IL1R2, MYH11, TFF1, GUCY2C, MUC2, NEFM, GSTP1, PI3, SERPINB5, HBB, NUSAP1, SCNN1A, IGFBP2, HEY1, RPL36, PCLAF, SAT1, UQCRH, PAPSS2, CPT1A, COX5A,
TRH, MALL, PCYOX1L, DMAC2L, PRAME, CRABP2, ZG16, SPINK4, TSEN34, QPCT, CLNS1A, MBD1, POU4F1, RREB1, AQP3, CARTPT, MREG, TYRP1, TCF7, MSLN, ATP5MG, CLCA1, KRT20, FABP4, FKBP10,
NTRK2, OLFM1, SMC1A, CTTN, TNFAIP3, PITX3, TXN, MOB4, MEP1A, DAXX, CRIP1, ACSL5, GLTP, TXNL1, CLTB, OLA1, MAPKAPK5-AS1, CNOT8, ATP5MC3, NPIPB3, FBLN5, ZDHHC6, CCND2, GREB1, DNAJC12,
PAK1, ASAP1, P2RX5, RBBP4, SLC26A3, MUC5B, ISYNA1, CEACAM7, CHGB, DLD, RPS17, TAGLN, METRN, AREG, TRIM14, CYTL1, SORL1, MT3, TFDP1, LMO2, RPL13, CA12, MPO, LY75, FLT3,
SSR3, MARCKSL1, ESR1, RASA4, HSBP1, LRBA, FOXG1, CEMIP, RGS13, HAL, ATP5PD, IFNGR1, UQCRC2, NPM3, CA2, WDR7, TMEM204, UXT, TPRKB, F2RL1, PPP1R16B, SI, SPRR3, ATP5F1E, DPP8,
PSMB3, BTNL8, PABPC3, CCL21, ACTA2, IFT25, DKK1, SKIC8, PCSK1, PODXL, MTUS1, AKAP7, UGT2B17, ATP8B1, ITGAE, TPH1, TAOK1, YWHAB, UBE2E3, PMS2P3, COX5B, MAN1A1, LSM1, COX7B, RUFY2,
ISG20, NEDD9, NPM1, MED13L, TCIM, OXTR, SCNN1B, POMZP3, PRPS2, BCL10, LAMTOR3, PTGS2, SRGN, LINC00623, NDNF, GAL, COX4I1, EEF1D, PRELID3B, PRSS3, ATP5IF1, WFDC1, RACK1, EIF3K, RPS26,
PLEK2, PSMA1, CHMP7, KLF6, KRT1, GULP1, BRCA1, RNF125, GALNT12, CIB1, LXN, COQ10B, PSMA6, LRP4, NAT1, IL27RA, CES3, NT5E, PUF60, RASGRP3, RPL35, TFPI, GPX7, RAN, B2M,
CYC1, HOXB7, S1PR1, DHRS11, DSG1, WT1, SEL1L3, CLEC11A, TBL1XR1, MAGEA3, EPCAM, ATP6V1D, TBX3, VDAC2, TMEM131, ASCL1, SIRT3, CD55, CTSE, YAF2, ASF1A, PTTG1, AQP4, LSM5, CHIC2

Decreased expression (248):
AZGP1, SRC, PPP1R3C, POLR2D, G0S2, CXCL13, FIS1, PLOD2, RPS4Y1, CYP1B1, SSBP2, IDO1, ID4, TBC1D9, MEIS2, NIBAN1, PLBD1, CFB, TPSAB1, CXCL9, RHOBTB3, TNFSF10, JCHAIN, KANK1, ALDH1A3,
CD14, FCER1G, GPX3, FCGR2A, ZNF395, GBP1, SNX10, CNPY3, PLXNB2, AKR1C2, FGL2, CAV2, MNDA, ANGPTL2, SNX7, CYBB, CAV1, PPP1R1A, PRUNE2, ERAP2, GZMB, RCAN2, COL9A2, SERPINB8, CXCL10,
H1-2, ALOX5, H2AZ2, KDM5D, PSAP, SVIL, SAMSN1, ARHGAP29, CHRDL1, EPAS1, CXCL11, HILPDA, GPNMB, RRS1, KAZN, IGFBP3, RNF167, KAT2B, HLA-DQA1, COLEC12, TCEAL2, LCN2, MCTP1, GUCY1B1, LMNA,
ACKR3, FCN1, WARS1, AKR1C3, FCGR2B, EIF1AY, TICAM1, SERPING1, H1-10, SOX9, PLAAT3, ZBTB18, AMOTL2, NXN, PTP4A3, RRAGD, RPS6KA5, DIXDC1, FASN, ZNF91, CNN3, CEBPD, GBA1LP, SLAMF7, KRT23,
TRIP6, GATM, ENAH, ACSL1, ENPP2, SORBS1, SPART, REG1A, APOD, PLD3, TLN1, EPHX1, BBX, PLK2, CTSK, ZNF423, TES, PMP22, PDGFC, QKI, NEFH, STK26, LDOC1, CFH, CPVL,
CDKN1B, AKR1C1, DIP2C, DPYD, CDH3, FST, TDO2, CD86, CRYAB, ALDH4A1, PALMD, AKAP1, GUCY1A1, MZB1, TYMP, TNFRSF12A, DAPK1, CCL8, S100A12, SORT1, VTCN1, BHMT2, ALB, RARRES2, ERBB4,
RNF128, F3, EFEMP1, GSDME, IVNS1ABP, ACP5, ENO2, ITGA4, PFN2, RTN2, AKAP12, ENPP4, HSD11B1, BAMBI, H1-0, NR1D2, FAM8A1, SERPINB2, RAP2A, GPRC5A, MS4A4A, CLGN, GSAP, CP, OPTN,
CAVIN1, AMBP, SNCA, PLPP3, CUEDC1, BTK, AHR, IL7R, HSPA6, PEG10, CACNA1A, GZMA, NACC2, CRISPLD2, ADGRL2, RYBP, COCH, KMO, APOL1, PDZRN3, SYNE3, AQP9, SYNGR3, AARS1, DEFB1,
FUT9, KLHDC3, CCL4, AK4, TMPRSS4, RNASE1, ALDH1A1, DPP4, CFI, TRIB2, SYNE1, MBL2, CTSZ, PER3, DEPP1, NCF2, ALDH2, TMEM176B, COQ8A, EFHD1, CD48, ITGB4, H2BC12, PDE4DIP, DCN,
C5AR1, RIN2, PPP3CB, SFRP1, TADA2A, HNMT, BTG1, C1QA, ITIH2, ECM2, BTG2, COL4A5, RGL1, IFRD2, ERBB3, CYRIA, TJP2, TLR1, ZFP36L1, LILRB2, TUFT1, ANXA3, UBQLN2

Gene set: MFSD2A
Link: https://ncbi.nlm.nih.gov/gene/84879
